# Palmatine (chloride)_SW48

Organism: Homo sapiens
Source: Harmonizome dataset Tahoe Therapeutics Tahoe 100M Perturbation Atlas
Set type: drug perturbation
Association: gene-drug perturbation associations by differential expression of gene following drug perturbation
Measurement: gene expression by RNA-seq

Palmatine (chloride) perturbation in SW48 cell line (Tahoe Therapeutics)

Increased expression (100):
- ATXN1 (ataxin 1)
- AREG (amphiregulin)
- EGFR (epidermal growth factor receptor)
- FAT1 (FAT atypical cadherin 1)
- ITGA2 (integrin subunit alpha 2)
- RPS2 (ribosomal protein S2)
- HNRNPA2B1 (heterogeneous nuclear ribonucleoprotein A2/B1)
- NCEH1 (neutral cholesterol ester hydrolase 1)
- HSP90AA1 (heat shock protein 90 alpha family class A member 1)
- CPOX (coproporphyrinogen oxidase)
- DCBLD2 (discoidin, CUB and LCCL domain containing 2)
- HMGA2 (high mobility group AT-hook 2)
- NAALADL2 (N-acetylated alpha-linked acidic dipeptidase like 2)
- RAD51B (RAD51 paralog B)
- LAMA4 (laminin subunit alpha 4)
- KITLG (KIT ligand)
- YWHAZ (tyrosine 3-monooxygenase/tryptophan 5-monooxygenase activation protein zeta)
- RNF43 (ring finger protein 43)
- TGFBR2 (transforming growth factor beta receptor 2)
- FOS (Fos proto-oncogene, AP-1 transcription factor subunit)
- DNAJC5 (DnaJ heat shock protein family (Hsp40) member C5)
- FHL2 (four and a half LIM domains 2)
- PDE4D (phosphodiesterase 4D)
- RPL9 (ribosomal protein L9)
- SGMS2 (sphingomyelin synthase 2)
- ANXA2 (annexin A2)
- YAP1 (Yes1 associated transcriptional regulator)
- RPL12 (ribosomal protein L12)
- APLP2 (amyloid beta precursor like protein 2)
- MTUS1 (microtubule associated scaffold protein 1)
- EXOC4 (exocyst complex component 4)
- NUP50 (nucleoporin 50)
- DPY19L1 (dpy-19 like C-mannosyltransferase 1)
- ACTN4 (actinin alpha 4)
- EFNB2 (ephrin B2)
- ALCAM (activated leukocyte cell adhesion molecule)
- ARHGAP42 (Rho GTPase activating protein 42)
- SLC2A1 (solute carrier family 2 member 1)
- OSBPL10 (oxysterol binding protein like 10)
- SIPA1L1 (signal induced proliferation associated 1 like 1)
- HSPA8 (heat shock protein family A (Hsp70) member 8)
- HSP90AB1 (heat shock protein 90 alpha family class B member 1)
- VMP1 (vacuole membrane protein 1)
- RPS12 (ribosomal protein S12)
- EMP1 (epithelial membrane protein 1)
- SEPTIN9 (septin 9)
- MT2A (metallothionein 2A)
- NACA (nascent polypeptide associated complex subunit alpha)
- SLC30A10 (solute carrier family 30 member 10)
- ITPKC (inositol-trisphosphate 3-kinase C)
- VPS13B (vacuolar protein sorting 13 homolog B)
- CSNK1A1 (casein kinase 1 alpha 1)
- SPATA13 (spermatogenesis associated 13)
- SPTBN1 (spectrin beta, non-erythrocytic 1)
- DUSP4 (dual specificity phosphatase 4)
- FBXL17 (F-box and leucine rich repeat protein 17)
- P4HB (prolyl 4-hydroxylase subunit beta)
- NEBL (nebulette)
- HDAC4 (histone deacetylase 4)
- CUX1 (cut like homeobox 1)
- CTSB (cathepsin B)
- MCL1 (MCL1 apoptosis regulator, BCL2 family member)
- RANBP9 (RAN binding protein 9)
- SMAD3 (SMAD family member 3)
- NR4A3 (nuclear receptor subfamily 4 group A member 3)
- SPRED2 (sprouty related EVH1 domain containing 2)
- CMIP (c-Maf inducing protein)
- NTSR1 (neurotensin receptor 1)
- SMYD3 (SET and MYND domain containing 3)
- FLNA (filamin A)
- MFHAS1 (multifunctional ROCO family signaling regulator 1)
- EEF1G (eukaryotic translation elongation factor 1 gamma)
- TJP1 (tight junction protein 1)
- BIRC3 (baculoviral IAP repeat containing 3)
- BCL2L1 (BCL2 like 1)
- COXFA4 (cytochrome c oxidase associated subunit FA4)
- NR4A2 (nuclear receptor subfamily 4 group A member 2)
- MAN1A1 (mannosidase alpha class 1A member 1)
- NSMCE2 (NSE2 SUMO ligase component of SMC5/6 complex)
- NHSL1 (NHS like 1)
- UBR3 (ubiquitin protein ligase E3 component n-recognin 3)
- BBS9 (Bardet-Biedl syndrome 9)
- PPP3CA (protein phosphatase 3 catalytic subunit alpha)
- ABR (ABR activator of RhoGEF and GTPase)
- MPP2 (MAGUK p55 scaffold protein 2)
- GNG4 (G protein subunit gamma 4)
- ZHX2 (zinc fingers and homeoboxes 2)
- RABGEF1 (RAB guanine nucleotide exchange factor 1)
- LGALS12 (galectin 12)
- PDAP1 (PDGFA associated protein 1)
- SAMD4A (sterile alpha motif domain containing 4A)
- DOCK5 (dedicator of cytokinesis 5)
- TMTC2 (transmembrane O-mannosyltransferase targeting cadherins 2)
- RPL36 (ribosomal protein L36)
- LAMC1 (laminin subunit gamma 1)
- UBN2 (ubinuclein 2)
- RAPGEF2 (Rap guanine nucleotide exchange factor 2)
- PLEKHG1 (pleckstrin homology and RhoGEF domain containing G1)
- USP6NL (USP6 N-terminal like)
- PRKDC (protein kinase, DNA-activated, catalytic subunit)

Decreased expression (100):
- CD55 (CD55 molecule (Cromer blood group))
- TMSB10 (thymosin beta 10)
- GPRC5A (G protein-coupled receptor class C group 5 member A)
- PTMA (prothymosin alpha)
- RPL35A (ribosomal protein L35a)
- LAMB3 (laminin subunit beta 3)
- RPS24 (ribosomal protein S24)
- RPL34 (ribosomal protein L34)
- RPS19 (ribosomal protein S19)
- IER3 (immediate early response 3)
- TPT1 (tumor protein, translationally-controlled 1)
- FERMT1 (FERM domain containing kindlin 1)
- RPS6 (ribosomal protein S6)
- AKAP12 (A-kinase anchoring protein 12)
- ACTG1 (actin gamma 1)
- SCD (stearoyl-CoA desaturase)
- S100A6 (S100 calcium binding protein A6)
- RPL23 (ribosomal protein L23)
- GOLGA4 (golgin A4)
- HDAC2 (histone deacetylase 2)
- MGAT5 (alpha-1,6-mannosylglycoprotein 6-beta-N-acetylglucosaminyltransferase)
- EGR1 (early growth response 1)
- FRAS1 (Fraser extracellular matrix complex subunit 1)
- NDRG1 (N-myc downstream regulated 1)
- HSPA5 (heat shock protein family A (Hsp70) member 5)
- RSL1D1 (ribosomal L1 domain containing 1)
- RPS14 (ribosomal protein S14)
- PPP2R2A (protein phosphatase 2 regulatory subunit Balpha)
- RBM25 (RNA binding motif protein 25)
- CBX3 (chromobox 3)
- EZR (ezrin)
- MARK3 (microtubule affinity regulating kinase 3)
- ATP5F1B (ATP synthase F1 subunit beta)
- PPFIBP1 (PPFIB scaffold protein 1)
- TAF1D (TATA-box binding protein associated factor, RNA polymerase I subunit D)
- RPS4X (ribosomal protein S4 X-linked)
- GARS1 (glycyl-tRNA synthetase 1)
- EIF1 (eukaryotic translation initiation factor 1)
- COG5 (component of oligomeric golgi complex 5)
- RPL11 (ribosomal protein L11)
- CD36 (CD36 molecule (CD36 blood group))
- MATR3 (matrin 3)
- MKI67 (marker of proliferation Ki-67)
- PALS2 (protein associated with LIN7 2, MAGUK p55 family member)
- RPL4 (ribosomal protein L4)
- RPLP2 (ribosomal protein lateral stalk subunit P2)
- PABPC1 (poly(A) binding protein cytoplasmic 1)
- IGFBP3 (insulin like growth factor binding protein 3)
- PRRC2C (proline rich coiled-coil 2C)
- AHNAK (AHNAK nucleoprotein)
- RPS6KA5 (ribosomal protein S6 kinase A5)
- KDM3A (lysine demethylase 3A)
- S100A10 (S100 calcium binding protein A10)
- RPS28 (ribosomal protein S28)
- CMSS1 (cms1 ribosomal small subunit homolog)
- MAP4 (microtubule associated protein 4)
- RPL31 (ribosomal protein L31)
- RPL8 (ribosomal protein L8)
- RPL7A (ribosomal protein L7a)
- SMARCC1 (SWI/SNF related BAF chromatin remodeling complex subunit C1)
- MT1X (metallothionein 1X)
- EEF2 (eukaryotic translation elongation factor 2)
- DLG1 (discs large MAGUK scaffold protein 1)
- USP3 (ubiquitin specific peptidase 3)
- EPRS1 (glutamyl-prolyl-tRNA synthetase 1)
- RPL32 (ribosomal protein L32)
- RPLP1 (ribosomal protein lateral stalk subunit P1)
- RPS5 (ribosomal protein S5)
- UBE2K (ubiquitin conjugating enzyme E2 K)
- KPNB1 (karyopherin subunit beta 1)
- MXI1 (MAX interactor 1, dimerization protein)
- CCT4 (chaperonin containing TCP1 subunit 4)
- TUBB (tubulin beta class I)
- CSDE1 (cold shock domain containing E1)
- NPEPPS (aminopeptidase puromycin sensitive)
- OSBPL3 (oxysterol binding protein like 3)
- LMNA (lamin A/C)
- RPL27A (ribosomal protein L27a)
- TAX1BP1 (Tax1 binding protein 1)
- PDIA3 (protein disulfide isomerase family A member 3)
- BZW2 (basic leucine zipper and W2 domains 2)
- RLF (RLF zinc finger)
- P4HA1 (prolyl 4-hydroxylase subunit alpha 1)
- TPD52 (tumor protein D52)
- ZBTB7C (zinc finger and BTB domain containing 7C)
- GNAS (GNAS complex locus)
- TBC1D4 (TBC1 domain family member 4)
- VPS13A (vacuolar protein sorting 13 homolog A)
- AK1 (adenylate kinase 1)
- REV3L (REV3 like, DNA directed polymerase zeta catalytic subunit)
- HNRNPA1 (heterogeneous nuclear ribonucleoprotein A1)
- ANKIB1 (ankyrin repeat and IBR domain containing 1)
- SERINC5 (serine incorporator 5)
- TBL1XR1 (TBL1X/Y related 1)
- PAN3 (poly(A) specific ribonuclease subunit PAN3)
- NAP1L1 (nucleosome assembly protein 1 like 1)
- SLMAP (sarcolemma associated protein)
- RPL37A (ribosomal protein L37a)
- VDAC1 (voltage dependent anion channel 1)
- ESYT2 (extended synaptotagmin 2)
